Organism: Homo sapiens
Source: Enrichr library LINCS L1000 Chem Pert
Set type: genes differentially expressed after treatment with a drug or compound
Resource: https://clue.io/

Up-regulated or higher (74):
- AAGAB (alpha and gamma adaptin binding protein)
- ADGRB1 (adhesion G protein-coupled receptor B1)
- AKAP8L (A-kinase anchoring protein 8 like)
- AKR1B1 (aldo-keto reductase family 1 member B)
- AMDHD2 (amidohydrolase domain containing 2)
- ARID1A (AT-rich interaction domain 1A)
- ARID5B (AT-rich interaction domain 5B)
- BCLAF1 (BCL2 associated transcription factor 1)
- BCR (BCR activator of RhoGEF and GTPase)
- BFSP2 (beaded filament structural protein 2)
- BSPRY (B-box and SPRY domain containing)
- C11orf71 (chromosome 11 open reading frame 71)
- C2orf68 (chromosome 2 open reading frame 68)
- C5 (complement C5)
- CALM3 (calmodulin 3)
- CCL25 (C-C motif chemokine ligand 25)
- CCNH (cyclin H)
- CD44 (CD44 molecule (IN blood group))
- CD84 (CD84 molecule)
- CDV3 (CDV3 homolog)
- CENPC (centromere protein C)
- CERS4 (ceramide synthase 4)
- CLDN7 (claudin 7)
- CLEC4M (C-type lectin domain family 4 member M)
- DDX52 (DExD-box helicase 52)
- DERA (deoxyribose-phosphate aldolase)
- DHRS12 (dehydrogenase/reductase 12)
- DHRS7 (dehydrogenase/reductase 7)
- DICER1 (dicer 1, ribonuclease III)
- DNAJC9 (DnaJ heat shock protein family (Hsp40) member C9)
- DOCK6 (dedicator of cytokinesis 6)
- EIF4E (eukaryotic translation initiation factor 4E)
- EMC7 (ER membrane protein complex subunit 7)
- EML3 (EMAP like 3)
- FAH (fumarylacetoacetate hydrolase)
- GAPDH (glyceraldehyde-3-phosphate dehydrogenase)
- GNAI3 (G protein subunit alpha i3)
- HADHA (hydroxyacyl-CoA dehydrogenase trifunctional multienzyme complex subunit alpha)
- HEMK1 (HemK methyltransferase 1, mitochondrial release factors N(5)-glutamine)
- HFE (homeostatic iron regulator)
- HLF (HLF transcription factor, PAR bZIP family member)
- HLTF (helicase like transcription factor)
- HNF4A (hepatocyte nuclear factor 4 alpha)
- HNF4G (hepatocyte nuclear factor 4 gamma)
- HSP90B1 (heat shock protein 90 beta family member 1)
- HSPH1 (heat shock protein family H (Hsp110) member 1)
- IGHM (immunoglobulin heavy constant mu)
- IL15 (interleukin 15)
- KNL1 (kinetochore scaffold 1)
- LOXL3 (lysyl oxidase like 3)
- LYRM1 (LYR motif containing 1)
- MAP2K2 (mitogen-activated protein kinase kinase 2)
- MELK (maternal embryonic leucine zipper kinase)
- NOTCH1 (notch receptor 1)
- NREP (neuronal regeneration related protein)
- NXT1 (nuclear transport factor 2 like export factor 1)
- PCM1 (pericentriolar material 1)
- PHGDH (phosphoglycerate dehydrogenase)
- PHKB (phosphorylase kinase regulatory subunit beta)
- PPAN (peter pan homolog)
- PRB1 (proline rich protein BstNI subfamily 1)
- PTK2B (protein tyrosine kinase 2 beta)
- PTMA (prothymosin alpha)
- RITA1 (RBPJ interacting and tubulin associated 1)
- SH3BP5 (SH3 domain binding protein 5)
- STIMATE (STIM activating enhancer)
- STX1A (syntaxin 1A)
- TAF4 (TATA-box binding protein associated factor 4)
- TDP2 (tyrosyl-DNA phosphodiesterase 2)
- TERF2IP (TERF2 interacting protein)
- TMEM258 (transmembrane protein 258)
- UBE3B (ubiquitin protein ligase E3B)
- UTP14A (UTP14A small subunit processome component)
- ZNF586 (zinc finger protein 586)

Down-regulated or lower (61):
- ACTL7A (actin like 7A)
- ADK (adenosine kinase)
- AGPAT1 (1-acylglycerol-3-phosphate O-acyltransferase 1)
- AKR1C1 (aldo-keto reductase family 1 member C1)
- ANAPC5 (anaphase promoting complex subunit 5)
- AP1S1 (adaptor related protein complex 1 subunit sigma 1)
- APMAP (adipocyte plasma membrane associated protein)
- ARHGAP26 (Rho GTPase activating protein 26)
- ARHGAP35 (Rho GTPase activating protein 35)
- ARHGEF17 (Rho guanine nucleotide exchange factor 17)
- ASAH1 (N-acylsphingosine amidohydrolase 1)
- ASMT (acetylserotonin O-methyltransferase)
- ASS1 (argininosuccinate synthase 1)
- BAD (BCL2 associated agonist of cell death)
- BEX4 (brain expressed X-linked 4)
- BHLHE40 (basic helix-loop-helix family member e40)
- BPIFA1 (BPI fold containing family A member 1)
- CCDC33 (coiled-coil domain containing 33)
- CCDC40 (coiled-coil domain 40 molecular ruler complex subunit)
- CCT8L2 (chaperonin containing TCP1 subunit 8 like 2)
- CD164 (CD164 molecule)
- CDC14B (cell division cycle 14B)
- CDKN2D (cyclin dependent kinase inhibitor 2D)
- CNPY2 (canopy FGF signaling regulator 2)
- COPB2 (coat protein complex I subunit beta 2)
- CPNE6 (copine 6)
- CRB1 (crumbs cell polarity complex component 1)
- CTTN (cortactin)
- CXCL2 (C-X-C motif chemokine ligand 2)
- CXCR5 (C-X-C motif chemokine receptor 5)
- DNASE1L1 (deoxyribonuclease 1 like 1)
- DTNA (dystrobrevin alpha)
- DTX2 (deltex E3 ubiquitin ligase 2)
- GABBR2 (gamma-aminobutyric acid type B receptor subunit 2)
- GAL (galanin and GMAP prepropeptide)
- HIF3A (hypoxia inducible factor 3 subunit alpha)
- HLA-DRA (major histocompatibility complex, class II, DR alpha)
- HSPA13 (heat shock protein family A (Hsp70) member 13)
- HSPA1A (heat shock protein family A (Hsp70) member 1A)
- HUS1 (HUS1 checkpoint clamp component)
- ITCH (itchy E3 ubiquitin protein ligase)
- LBP (lipopolysaccharide binding protein)
- NPR2 (natriuretic peptide receptor 2)
- NR3C1 (nuclear receptor subfamily 3 group C member 1)
- OR2W1 (olfactory receptor family 2 subfamily W member 1)
- P2RY2 (purinergic receptor P2Y2)
- PLEKHH3 (pleckstrin homology, MyTH4 and FERM domain containing H3)
- RABEPK (Rab9 effector protein with kelch motifs)
- SKIC2 (SKI2 subunit of superkiller complex)
- SPAG7 (sperm associated antigen 7)
- SQLE (squalene epoxidase)
- TALDO1 (transaldolase 1)
- TANC2 (tetratricopeptide repeat, ankyrin repeat and coiled-coil containing 2)
- TMEM230 (transmembrane protein 230)
- TP53BP1 (tumor protein p53 binding protein 1)
- ZNF783 (zinc finger protein 783)
- ZNHIT2 (zinc finger HIT-type containing 2)
- ZSCAN12 (zinc finger and SCAN domain containing 12)
- ZSCAN16 (zinc finger and SCAN domain containing 16)
- ZYX (zyxin)
- ZZEF1 (zinc finger ZZ-type and EF-hand domain containing 1)

Set: CPC013 HCC515 6H-BRD-K69852452-10.0
